Organism: Homo sapiens
Source: Enrichr library LINCS L1000 Chem Pert
Set type: genes differentially expressed after treatment with a drug or compound
Resource: https://clue.io/

Up-regulated or higher (36):
ADGRG6 AKR1B1 AKR1C3 APOD BEX1 C3 CASP10 CAV1 CCP110 CDKN1B CDKN2C CES1 CRISP3 DAPK1 DCN FMO2 GOLGA8H HLA-DQA1 HLA-DQB1 HSD17B11 ID4 ITM2A KRT18 LAMB1 MX2
MXRA7 PDZK1IP1 PLAC8 RNF128 RPS11 STEAP1 TCN1 TFF1 TFPI2 TIPARP WT1

Down-regulated or lower (26):
ABCC5 FOXF1 NTRK2 NES CD74 TRIM2 IGFBP5 KHDRBS3 CNOT4 SDC2 SATB1 CXCL5 LRRC17 SLC39A8 IGL AUTS2 COL4A5 TNC TBL1X CDH3 CCND1 CD44 CDKN2A ADRB2 PHGDH
SLC16A1

Gene list: LJP005 A549 24H-linsitinib-0.37
